TMEM242
Homo sapiens, CM4AI KOLF21J CRISPRi Gene Perturbation Atlas, Harmonizome

Up-regulated genes (223):
AARS1, ABCD2, ACP4, ADA2, ADAM7, ADAP1, ADD3, ADGRA3, AKR7L, ALDH1L2, ALG9, ALOX5AP, AMBRA1, ANXA8, AOC3, APOBEC3H, ARHGAP15, ARHGEF33, ARL11, ARL14EPL, ARLN, ATOH7, AWAT1, BAIAP3, BBS2,
BCO2, BRD7, BTBD16, C11orf42, C3orf80, CABCOCO1, CAPN9, CCDC154, CCDC185, CCL5, CCN5, CCNB3, CD8B, CDHR5, CERS2, CFAP100, CFD, CKAP4, CLCN5, CLDN5, CLEC4D, CLIC2, CMKLR1, CNTFR, CREG2,
CRIP1, CRIP2, CSTL1, CTSF, CYP19A1, DCAF4L1, DCLK3, DDI2, DDIT3, DDX43, DLX1, DPM1, DRC9, DRD4, DSC3, DSEL, DSPP, DUSP4, DUSP9, ENPP5, ETV2, F2RL2, FNDC9, FRMPD2, FUT5,
GABRQ, GCC1, GCKR, GCOM1, GCSAML, GDF6, GJD2, GLB1L, GNS, GOLGA8N, GPR139, GPR20, GPX8, GRIN1, GRM6, H2BC17, H3-7, H4C3, HAO2, HAPSTR1, HORMAD2, HTR4, IRF6, ISL2, KCNJ6,
KCNJ8, KCNMB1, KIAA1958, KIAA2012, KIF3C, KLK7, LCNL1, LILRB3, LOX, MRC1, MRPL43, MSLN, MYADML2, MYO1A, NBPF15, NCAN, NFE2, NIBAN3, NKPD1, NOPCHAP1, NPIPA9, NR4A3, NSL1, NT5E, NTF4,
NUTM2A, NXPH3, OPALIN, OR1F1, OR2A7, OR6J1, OTOG, P2RX2, PCDHB12, PDCD1LG2, PDILT, PDLIM7, PECAM1, PGP, PKP3, POF1B, POLL, POTEI, POU3F3, POU4F1, PRH2, PTCHD4, PTH, PTH1R, PTH2R,
PTX3, RAB38, RAD21L1, RFX6, RMND5B, RPL41, RPL8, RPLP1, SAP25, SCARF1, SCNN1D, SERTAD4, SFT2D3, SIX3, SLC24A2, SLC26A3, SLC27A4, SLC2A7, SLC30A10, SLC39A4, SLC39A5, SLC49A3, SLC6A1, SLC6A20, SLC6A4,
SLC6A6, SLC9A2, SLC9B1, SLCO1B3, SMIM1, SPX, SRARP, STAC3, STK31, STRIT1, SUDS3, SUN1, SYN3, SYPL1, SZT2, TBCE, TBXA2R, TDRD7, TENM2, TFG, THEM6, THOC1, TIGD3, TLR3, TMEM31,
TMEM33, TMPRSS7, TOMM20, TPI1, TPP1, TPTE2, TRIM73, VCX3A, VPS18, VPS9D1, VSIG10, WDR64, WFDC9, YY2, ZCCHC14, ZEB2, ZG16B, ZNF12, ZNF225, ZNF436, ZNF605, ZNF620, ZNF852
